Gene set: XBP1 KO MOUSE GSE52857 CREEDSID GENE 2766
Species: Mus musculus
Database: Enrichr library TF Perturbations Followed by Expression
Study: GSE52857
Set type: genes differentially expressed after knockdown, knockout, mutation or overexpression of the named gene
Resource: http://www.ncbi.nlm.nih.gov/geo/

Up-regulated or higher (166):
Acox2, Adck1, Anks4b, Apoc3, Apod, Armcx1, Asgr1, Aspg, Atp6v0a4, Axl, Azgp1, Batf2, Ccl17, Cd63, Cd69, Cd86, Cdkn1a, Chrm4, Cish, Clk1, Cox6a2, Cxcl10, Cxcl11, Cxcl9, Cxcr4,
Cyp8b1, Ddx3y, Dennd4a, Dhh, Dkk3, Dkk4, Dleu2, Dmp1, Dnaja1, Dnajb1, Dnajb4, Dnmt3l, Egr1, Egr2, Eid3, Erln, F10, Fos, Gas5, Gbp2, Gbp5, Gbp6, Gbp7, Gjb4, Gla,
Gml, Gpihbp1, Gpr119, Gpr84, H1f2, H1f3, H2bc14, H2bc8, Hmgb3, Hmox1, Hspa1b, Hus1b, Ifi211, Ifna14, Ifna6, Igf2bp3, Il1rn, Il2ra, Insm1, Insyn2b, Itgad, Kcnh7, Kcnn1, Krtap5-1, Krtap5-3,
Krtap5-4, Lce6a, Lilrb4a, Lpl, Lpp, Lrrc18, Magea10, Malat1, MIR103A2, Mir128-1, Mir128-2, Mir142, Mir150, Mir155, Mir15a, Mir15b, Mir17hg, Mir200c, Mir216a, Mir27b, Mir29a, Mir301b, Mir30e, Mir340, Mir34a,
Mir449a, Mir455, Mir505, Mir7-1, Mmp25, Mog, Mrc1, Nampt, Nrp2, Nudt11, Plcb4, Plet1, Pnma1, Polg2, Pou5f2, Ppp1r26, Ppy, Prelid2, Prkch, Pspn, Rep15, Rgs1, Rmrp, Rps13, Rsad2,
Rxfp3, Scarna13, Serpinf1, Slc11a1, Sat2, Slc40a1, Slc7a11, Snhg7, Snora16a, Snora20, Snora23, Snora28, Snora31, Snora33, Snora70, Snora73a, Snora73b, Snora75, Snord14d, Snord14e, Snord47, Snord49b, Snord58b, Snord87, Socs3,
Sostdc1, Spns2, Sprr2b, St6galnac1, Tarm1, Tmem278, Tnfrsf13b, Tnip3, Twist2, Uty, Vdr, Vsx1, Wnk1, Xrra1, Zfp93, Zp3

Down-regulated or lower (220):
Mllt11, Sema6d, Zswim1, Kcnj16, P2ry14, Il7r, Gimap6, Adk, Trem1, Mir376b, Il6, Cpq, Nkg7, Pfkfb1, Cd36, Gzma, Hcfc2, Tmem238, Ackr1, Cenpv, Slc1a5, Paqr9, Mrpl22, Hepacam2, Pgm2l1,
Plaat3, Bpnt2, Scn2a, Klrc1, Enpp4, Ctrb1, Gga2, Slc33a1, Syt11, Ahsp, Dlg2, Jchain, Prkcq, Tlr4, Myo6, Mid2, Klrg1, Mab21l3, Slc25a53, Gtf2e1, Gprc5a, Bst1, Surf1, Dgat2, Gypa,
Coch, Tmem129, Ccdc43, Zkscan7, Kbtbd8, P2ry13, Itm2a, Cacna1e, Crtap, Dbp, Rfesd, Epm2a, Serpinb7, Galc, Cxcl13, Enpp2, Timp2, Abca9, Ptger3, Enpp5, Spn, Selenos, Rad1, Fastkd1, Nudcd2,
Susd2, Itgb2, TSPY26P, Magee1, Tyw2, Ncr1, Hacd4, Dnajc18, Hsd11b1, Cd302, Tmeff1, Adamdec1, Abca2, Pde2a, Ndufaf4, Sult1a1, Lcn2, Them6, Ppargc1a, Mlec, Igfbp7, Sell, Pde8a, Mapda, Stradb,
Dnajc3, Zdhhc2, Mir411, Serpini1, Itga8, Lysmd2, Glrx3, Rdh12, Txndc11, Prkar2b, Pdia5, Atp1b1, Gcsh, Tmem74, Rit1, Kcnj2, Cysltr2, Cd8a, Pglyrp2, Pfn2, Cpb1, P3h2, Gclc, Spart, Il2rb,
Sel1l3, Cdkl4, Thbs1, Tor4a, Rinl, Cmc2, Gimap4, Ndufa1, Large1, Pdia6, Clec9a, Dpp7, Snord96a, Cd37, Med18, Abcd3, Mrps34, Cd14, Zfp82, Jkamp, Hyou1, Ccdc181, Scel, Slc35e3, Slc41a2,
Agmo, Gcsam, Pls3, Ighm, GIMAP3P, Fpgt, Xbp1, Tpcn1, Ctsw, Zg16, Tnfsf10, Hgsnat, Rpap3, Ets1, Rdh14, Ptgr3, Xrcc5, Dapl1, Hic1, Igkc, Myb, Tbc1d7, Tex2, Xcr1, Retreg3,
Cbr3, Nr1i3, Creb3l2, Polr3g, Mettl1, Cd3g, Adgrf5, Bcs1l, Eid2b, Fn1, Cerkl, Bpgm, Kctd7, Pcp4, Arhgap42, Plpp1, Slc8a2, Slc15a2, Cd34, Cd8b1, Creld2, Oxct1, Slc9a2, Xist, Nfxl1,
Ighg3, Hectd2, Igkj1, Lrrc63, Hoxc4, Alg2, Arhgap29, Gzmb, Nxpe2, B3glct, Eps8l1, Kdm5b, Gapt, Eya1, Rbbp9, Tmem60, Lck, Trgv2, Rcn3, Cd96
